Organism: Homo sapiens
Source: Harmonizome dataset CM4AI KOLF21J CRISPRi Gene Perturbation Atlas
Set type: gene perturbation
Association: gene-gene perturbation associations by differential expression of gene A following perturbation of gene B
Measurement: gene expression by RNA-seq

Increased expression (221):
CATSPER3, TBX20, TSSK4, GJA5, COL20A1, ABCC9, LRRD1, MS4A4A, GPR55, NPPC, FPR1, ERAS, OR2A25, AMHR2, CD79A, LIX1, C3orf80, IL31RA, ERVFRD-1, PTPRH, OAS1, PCDHA7, CD1C, AKR1C4, DNASE1L3,
HSD3B2, GABRA4, ASPA, TNFSF18, TRIM77, ANKRD34A, SFTPB, BSX, C3orf22, PAX9, GJB3, NRAP, UGT1A3, UGT1A7, EPPIN, SLC35G6, UNC13C, CASP4, RASSF10, PEAR1, UMOD, TDRD9, OR9H1, H2BC3, CFAP157,
CCDC190, MINAR2, PLAAT4, HTD2, ALPG, CFAP65, H3-5, CFAP97D1, CFAP206, CLEC20A, DRC5, TEKTL1, SPMAP2, FAM237A, NOTCH2NLB, LOC122526780, SRARP, SMIM43, MYMK, GNGT2, ERVW-1, HAO2, GATA1, TRPA1, GPR83,
SAXO3, UTS2, GLIPR1L2, PRR18, ESR1, GZMK, VSIG8, TSPAN8, MYL10, ZNF726, AANAT, CXCL13, MGAT4D, DUSP8, STX11, PKD2L1, DOK7, GRAP, AWAT1, TIGD3, MS4A1, CER1, FSHR, OR13A1, NUTM2D,
GML, CRYBA1, SCNN1D, MT1A, NAT16, LHX2, TRPM8, CD80, POF1B, PFN4, SERPINA5, APOB, GP1BA, CALHM3, CDHR5, C11orf16, BTNL9, AKNAD1, KLHL6, HSD17B13, EXTL1, PSKH2, HESX1, C22orf42, CNTF,
MCCD1, PHF24, MYF6, NYX, LMAN1L, OR4D9, SP6, HPGDS, ATP1A4, IGIP, LRRN4, DIO3, SLC17A1, ATOH7, SLC37A2, ZNF835, VMO1, MUC20, GNRHR, GOLGA8T, MUC13, MAGED4, RGPD4, IL26, ABCA6,
PARP15, LKAAEAR1, POU4F1, SPINT4, FAIM2, PLA2G1B, PGM5, CCDC166, SERPINB4, CD3E, SGCA, WFDC11, TPRX1, ADRA2A, PODN, AKAP1, RANGRF, NIBAN1, PTPN14, NPM3, TRIM28, PHLDA3, ARRDC3, HEXB, ARMCX6,
MYO5A, RNF157, LRRC32, KLF3, CLEC4A, KDM2A, MPPE1, OR14A2, SOCS7, TNFRSF11A, XKR9, MCM6, EXTL3, SMG5, FMO4, CASTOR2, BGN, TIMM50, ELAC2, MZT1, NHERF2, SPAG7, SS18, PLK4, ZNF580,
SRXN1, LMNB2, SOCS3, EFHC2, CYRIB, PGAM1, MVK, DCTN6, PLK2, JPT1, NSUN4, GRINA, ACTG2, ISG20L2, OTUD5, NDUFAF6, FAM168A, MSH3, ARMCX2, FRA10AC1, ERCC4

Decreased expression (131):
CIMIP4, PROB1, DOCK3, TDRD1, CIMAP2, LCN12, SPNS2, CRX, EVPL, BTBD16, NLRP7, IL17C, DNAH1, GABRG1, UBR5, VTCN1, TM4SF20, PON3, IRF2-DT, LINC02762, GARIN2, NECTIN4, OTOA, FAM107A, CCR6,
ISM2, LBHD1, ZNF98, SLC22A14, FOXL2, UPK3A, EGFL6, AKR1C2, FCN3, COL11A2, HHATL, USP16, INSM1, RASL11A, MYLK4, KRT222, LYL1, MUC19, BTNL8, KLC3, GNA15, P2RY11, CD52, ADAP1, EVI2A,
GCNT3, ATRX, CPT1B, SLITRK5, COX18, PIM3, RPF2, PIK3IP1, CPNE5, AEBP2, KCND1, B3GNT2, ICOSLG, KLHL18, PHYHIPL, NAPG, NUMB, DPH6, RAB1A, RAPGEF1, SGK3, MEGF9, JMJD7, SPOPL, MID2,
HEBP2, ARAF, THUMPD2, STXBP1, APOLTP, ARSA, GNRH1, CNTN2, TASP1, SSR4, PDIA5, ZWINT, DDX1, KLHDC8A, ZNF540, OVGP1, SLC1A2, CHCHD4, CASP9, ZNF655, DIS3L, HTR3A, ESRP2, HCST, OXCT2,
PSPN, FGF20, BAHD1, HYAL3, PDE8B, OMG, SLK, CCDC174, USP32, BCAR1, SLC30A9, RRAGD, PALD1, OTUD6B, SLC48A1, CCDC60, ADH5, TIGD4, WAC, RPP25L, MRTFB, OSBPL1A, LIMCH1, TLCD1, DDB1,
SCN4A, SEMA5B, BMF, ZNF610, SUPT3H, INA

Set: SPSB2
splA/ryanodine receptor domain and SOCS box containing 2. This gene encodes encodes a suppressor of cytokine signaling (SOCS) family member, and it belongs to the subfamily of proteins containing a central SPRY (repeats in splA and RyR) domain and a C-terminal SOCS box. This gene is present in a gene-rich cluster on chromosome 12p13 in the vicinity of the CD4 antigen and triosephosphate isomerase genes. Alternative splicing results in multiple transcript variants. [provided by RefSeq, Sep 2009] (NCBI Entrez Gene Database, 84727)
